# CPC011 A549 6H-mosapride-10.0

Organism: Homo sapiens
Source: Enrichr library LINCS L1000 Chem Pert
Set type: genes differentially expressed after treatment with a drug or compound
Resource: https://clue.io/

Up-regulated or higher (94):
- ABR (ABR activator of RhoGEF and GTPase)
- ADARB1 (adenosine deaminase RNA specific B1)
- ADCY9 (adenylate cyclase 9)
- ADRA1A (adrenoceptor alpha 1A)
- ADRB3 (adrenoceptor beta 3)
- ALDH9A1 (aldehyde dehydrogenase 9 family member A1)
- ALMS1 (ALMS1 centrosome and basal body associated protein)
- ALOX5AP (arachidonate 5-lipoxygenase activating protein)
- ANKRD12 (ankyrin repeat domain 12)
- AP1S1 (adaptor related protein complex 1 subunit sigma 1)
- APMAP (adipocyte plasma membrane associated protein)
- ASF1A (anti-silencing function 1A histone chaperone)
- ATF1 (activating transcription factor 1)
- ATP1B1 (ATPase Na+/K+ transporting subunit beta 1)
- ATRX (ATRX chromatin remodeler)
- BNIP3 (BCL2 interacting protein 3)
- BRCA2 (BRCA2 DNA repair associated)
- CASKIN2 (CASK interacting protein 2)
- CBLB (Cbl proto-oncogene B)
- CCDC25 (coiled-coil domain containing 25)
- CCKAR (cholecystokinin A receptor)
- CD44 (CD44 molecule (IN blood group))
- CD81 (CD81 molecule)
- CDC14B (cell division cycle 14B)
- CDC27 (cell division cycle 27)
- CDH6 (cadherin 6)
- CLEC1B (C-type lectin domain family 1 member B)
- CLN3 (CLN3 lysosomal/endosomal transmembrane protein, battenin)
- CNOT4 (CCR4-NOT transcription complex subunit 4)
- COPS7B (COP9 signalosome subunit 7B)
- COQ8A (coenzyme Q8A)
- CRBN (cereblon)
- CREB1 (cAMP responsive element binding protein 1)
- CTDP1 (CTD phosphatase 1)
- CXCR5 (C-X-C motif chemokine receptor 5)
- CYTH1 (cytohesin 1)
- DICER1 (dicer 1, ribonuclease III)
- EHBP1 (EH domain binding protein 1)
- ELOVL6 (ELOVL fatty acid elongase 6)
- EP300 (EP300 lysine acetyltransferase)
- FKBP1A (FKBP prolyl isomerase 1A)
- FRMPD4 (FERM and PDZ domain containing 4)
- GJB3 (gap junction protein beta 3)
- GMFB (glia maturation factor beta)
- GTSE1 (G2 and S-phase expressed 1)
- HBS1L (HBS1 like translational GTPase)
- HEBP1 (heme binding protein 1)
- HLA-DRA (major histocompatibility complex, class II, DR alpha)
- HLTF (helicase like transcription factor)
- HMOX1 (heme oxygenase 1)
- IL12A (interleukin 12A)
- ISG20 (interferon stimulated exonuclease gene 20)
- ITGA8 (integrin subunit alpha 8)
- ITSN1 (intersectin 1)
- JMJD7 (jumonji domain containing 7)
- KCNA10 (potassium voltage-gated channel subfamily A member 10)
- KCNA2 (potassium voltage-gated channel subfamily A member 2)
- KCNQ1 (potassium voltage-gated channel subfamily Q member 1)
- LAMB4 (laminin subunit beta 4)
- LHX1 (LIM homeobox 1)
- LRTM1 (leucine rich repeat transmembrane protein 1)
- MAP7D1 (MAP7 domain containing 1)
- MAPK14 (mitogen-activated protein kinase 14)
- MCTP1 (multiple C2 and transmembrane domain containing 1)
- MFNG (MFNG O-fucosylpeptide 3-beta-N-acetylglucosaminyltransferase)
- MLNR (motilin receptor)
- NHLRC2 (NHL repeat containing 2)
- NOP14-AS1 (NOP14 antisense RNA 1)
- NPRL3 (NPR3 like, GATOR1 complex subunit)
- NR4A3 (nuclear receptor subfamily 4 group A member 3)
- NUDT21 (nudix hydrolase 21)
- OPRM1 (opioid receptor mu 1)
- OR2W1 (olfactory receptor family 2 subfamily W member 1)
- PDIA5 (protein disulfide isomerase family A member 5)
- PKLR (pyruvate kinase L/R)
- PPIA (peptidylprolyl isomerase A)
- PRAMEF11 (PRAME family member 11)
- PRAMEF12 (PRAME family member 12)
- PSORS1C2 (psoriasis susceptibility 1 candidate 2)
- QTGAL (queuosine-tRNA galactosyltransferase)
- RREB1 (ras responsive element binding protein 1)
- SHTN1 (shootin 1)
- SLC26A1 (solute carrier family 26 member 1)
- SLC35A3 (solute carrier family 35 member A3)
- SMC3 (structural maintenance of chromosomes 3)
- SOS2 (SOS Ras/Rho guanine nucleotide exchange factor 2)
- SOX11 (SRY-box transcription factor 11)
- SYNRG (synergin gamma)
- SYTL2 (synaptotagmin like 2)
- TCFL5 (transcription factor like 5)
- TMT1A (thiol methyltransferase 1A)
- ZNF768 (zinc finger protein 768)
- ZNF821 (zinc finger protein 821)
- ZNF862 (zinc finger protein 862)

Down-regulated or lower (42):
DAP BLOC1S1 GYG2 DNMT3A WBP1L GMNN GAP43 KIF14 CCR9 NCK2 GRID2 XBP1 BABAM2 GRK6 GOLGA2 TMEM131L HESX1 ANKRD34C MTMR7 PAN2 MEIS3P1 ARHGAP25 NBR1 UBR7 AHCYL2
ACTL8 PSMA7 NOSIP BCLAF1 CSK C6orf62 AOAH MAP2K2 PPP1R17 NCR3 FABP5 GFPT1 CXCR1 CPSF4 TMEM255A MAN2B1 PLSCR1
